# Sfrp1 2-Expressing Population Quant-Seq GSE154852 2

Organism: Mus musculus
Source: Enrichr library RNAseq Automatic GEO Signatures Mouse
Set type: genes differentially expressed between conditions of a GEO RNA-seq study

Up-regulated or higher (250):
Enah Pcdh18 Crebrf Ddr2 Plcb1 Gpc6 Csrp2 Ano6 Ifi211 Bend5 Gas1 Serpinf1 Slfn9 Rgs17 Gria3 Fam171b Foxp1 Sulf2 Atg16l2 Ddit3 Dstn H2-Q4 Prrx1 Pitpnc1 Slu7
Cdkn1a Atp2b4 Cdh11 Tcf4 Map2 Fbln7 Ppp3ca Aida Acta2 Ddx60 Parp3 Cdkn1c Nxn Ski Lurap1l Nuak1 Rspo2 Gvin-ps6 Marcks Man2a1 Prr5l Cnppd1 Utrn S1pr1 Btg2
Flrt3 Tagln Hoxa5 Cd47 Myh10 Lgals3bp Luzp1 Pdgfra Kdm5b Wls Mxd4 Lima1 Nedd9 Hoxc9 Nfia Adgrl2 Ifi35 Tor1aip1 Wipi1 Grem1 Trim30a Cdh2 Dst Csad Id2
Syn3 Smarca2 Arid4b Tor3a Loxl2 Adamts2 Rftn2 Gbp7 Tmem252 Nopchap1 BC003331 Nme7 Mef2c Cox6c Oasl2 Tgfb1i1 Pdcd4 Parp14 Hycc1 Rb1cc1 Hoxc6 Swap70 Pdlim7 Sptbn1 Pgm5
Tpm2 Cemip2 Igfbp4 Gpnmb Kif26b Ppp2r5a Npc2 Fstl1 Col5a1 Ifi44 Stat1 Lxn Bach1 Ube2l6 Col1a1 Sparc Trio 4930523C07Rik Hand2 Tmem134 Ogn Map1b Postn Adamts5 Adamts1 Tfap2a
Eif2ak2 Gulp1 Rhod Dclk1 Palld Col5a2 Ccdc24 Tspyl1 Lmod1 Vcam1 Arid5b Zrsr2-ps1 App Asap1 Fbn2 Fgf7 Klf4 Fbn1 Myh9 Gata3 Col11a1 Ccnl2 Tcf7l2 Plcb4 Il6st
Cxcl12 Rell1 Cnn3 Nexn Sdc4 Stat2 Ier5 Timp2 Fbln5 Dkk3 Igsf10 Tgfb2 Iigp1 Phldb2 Tgtp2 Ppm1l Ttc28 Ncam1 C1ra Sqstm1 Kif21a Hoxc8 Plaat3 Erbin Irf7
Serinc3 Tcf7l1 Runx1t1 Klf9 Pakap Lifr Ifitm3 Pbxip1 Rtp4 Crispld2 Hbp1 Glis3 Fmnl2 Zfhx4 Grn Cald1 Ada Aebp1 Ptn Dhrs3 Gm10080 Timp3 Lox Fnbp1l Dnmt3a
Sox11 Arhgef17 GM10800 Ctsa Golim4 Shox2 Cadm1 Nfkbia Ifit3b Ifi203 Ccn4 Tanc2 Rarg Cirsr Niban1 Filip1l Klf7 Stk17b Rigi Tbx18 Rsad2 Pax3 Ext1 Xaf1 Slc3a2
Fndc3b Gbp3 Trim30d Trp53inp1 Rcn1 Gxylt2 Nbea Bach2 Mab21l1 Plxna2 Ccng1 Rnf213 Limch1 Sfrp1 Igf1 Atxn1 Sox2 Mars1 Hdgfl3 Syt11 Pten Deptor Pdlim5 Zfp950

Down-regulated or lower (250):
Eef1a1, Rbm47, Ect2, Rpl9, Cdv3, Bzw1, Atrip, Eif4g2, Thsd7a, Syncrip, S100a6, Utp4, Rps8, Dnajc2, Ptgs1, mt-Nd1, Mak16, Rps21, Ran, Tpm4, Set, Lyar, Prkar2a, Il33, Dlc1,
Pals2, Pkm, Klf2, Hoxd13, Errfi1, Idh3a, Gabarapl2, Npm1, Pcdh19, Top2a, Rpl29, Odc1, Eif4g1, Atp1b3, Rps2, Rps12l1, Anp32e, Anxa2, Hmgn5, Rpl11, Hmga2, Elp6, Rps27a, Kif20a, Cnbp,
Hmgb1, Ranbp1, Cbx3, Rpl6, Cdk6, Dcn, Rpl5, Itga6, Brinp1, Prkg2, Antxr2, Srsf3, Slc5a3, Gask1b, GM20678, Rps13, Gnl3, Srsf2, Eps8, Rpl36al, Rpl36a, Eif5, Ybx1, Rras2, Nr4a2, Eif5a,
Nme1, Rps11, Impdh2, Glrx5, Cox7b, Rpf2, Rpl4, Rsl1d1, Amd-ps3, Nutf2, Atp5f1b, Rftn1, Dpy19l1, Hbegf, Lgals3, Ccnb2, Smarca5, Gas7, Rps14, Mad2l1, Otud4, Cct7, Tomm20, Cgnl1, Tkt,
Tm4sf1, Tmpo, Celf2, Lrrc17, Dlk1, Hspa4, Cd34, Tpt1, Slc16a1, Rhoa, Ank, Ptgs2, Atp5f1a, Cct2, Vdac2, Mki67, Cenpa, Rps10, Ccnd2, Zan, Hspe1, Snrpg, Strap, Klhl2, H2az1,
Rpl35a, Msmo1, Fam171a1, Ccna2, Gm10076, Timm22, Ildr2, Rpl24, Rps3a1, LTO1, Denr, Snrpd1, Serbp1, Ankrd1, Cavin2, Akr1b1, Abce1, Sms, Dpt, Pclaf, Cdca3, Timp1, Galnt7, Dkc1, Hspd1,
Rps23, Prickle3, Ipo7, Hspa9, Dynll1, Hsp90aa1, Ppp1r2, Ncapg, Gpd2, Ccnb1, Rps25, Calm1, Kif23, Neto2, G3bp1, Atp5mj, Hsph1, Nes, Hnrnpab, Nrp1, Cip2a, Ldha, Akap5, Cyb5b, Fsaf1,
Nmt2, Rrm2, Eif4a1, Rps29, Hspa4l, Rps26, Hmga1b, Wdr43, Mif, Esd, Ddx21, Klra4, Rps24, Slc25a24, Sema5a, Ppa1, Ccnd1, Hsp90ab1, Oaf, Tmem200a, Rpl15, Fkbp3, Hlf, Eif1ax, Eif1a,
Rpl32, Mapk6, Ppp1cc, Hspa8, Elovl6, Nudt21, Kmt5a, Gapdh, Rps18, Cks2, Pabpn1, Tpi1, Hnrnpc, Pabpc1, Ddx39a, Slc25a4, Tcp1, Polr2m, Nucleolin, Anln, Hmgb2, Naa15, Alcam, Rps6, Nap1l1,
Cd44, Dbf4, Ybx3, Rpl39, Flrt2, Rpl13, Rplp1, Scoc, Msln, Dnaja2, Krr1, AI413582, Rps4x, Hmgb3, Sgms2, Pabpc4, Ezr, Fbln2, Tma7, Kif15, Taf1d, Sema3a, Uba52rt, Lsm6

Study: GSE154852
